Gene list: MCF2L2
Species: Homo sapiens
Database: Harmonizome dataset LINCS L1000 CMAP CRISPR Knockout Consensus Signatures
Description: MCF.2 cell line derived transforming sequence-like 2.  (NCBI Entrez Gene Database, 23101)
Link: https://ncbi.nlm.nih.gov/gene/23101
Set type: gene perturbation
Association: gene-gene associations by differential expression of gene A following perturbation of gene B
Measurement: gene expression by L1000 assay

Increased expression (250):
MAP7, HBB, ALCAM, CXCL12, CXCL14, FABP4, PUF60, AQP3, TFF1, CD36, IMPA2, DHCR24, QPCT, DHCR7, PRPF4, DPYSL3, CALML5, CPVL, H1-10, GATM, RPS6KA2, CLC, BANK1, CYFIP2, DAXX,
GAL, ARG2, SLC5A6, BMP4, CD40, CLU, CALML3, MSMO1, CSGALNACT1, BIRC5, EEF1A2, DCXR, FCER1A, FGFR3, TCTA, LIG1, TYRP1, ANXA3, MYBL2, MARCKS, GLOD4, SYNE2, SNCA, GPD1L, NTRK2,
NTS, DMTF1, BSPRY, CEP15, FASN, CXCL6, ASF1B, SPAG5, MDFIC, ALDOB, PTGER4, HSDL2, HOXC6, ZBTB18, EPB41L4B, ID4, TARP, KLK8, LRIG1, EXO1, BEX3, CCNF, DACH1, NT5DC2, CEACAM5,
PRKDC, CLIC3, NMU, SCD, PAFAH1B3, TPD52, FABP1, NEBL, PRDX2, S100A7, IMPDH2, GAPDH, CPE, CA2, HYOU1, AURKB, NQO2, S100A12, MAP3K5, RNASEH2A, GPM6A, SORBS3, INSIG1, TMSB15A, MMP3,
KIF11, SLC12A1, HADHA, GREM1, C1orf115, COBLL1, KIF20A, PBX3, VCAM1, ACE2, SERPINE2, ERLIN2, CAVIN2, SLC6A8, OIP5, DSG1, ELOVL6, MKI67, PACSIN2, NR2F1, EIF4EBP1, KIF15, RPS6KA1, ABHD10, PDE2A,
UBQLN2, HTATIP2, SCUBE2, ACAT2, SPINT2, RHOB, PBX1, RASIP1, KIF18A, DLGAP5, FOXM1, ECPAS, ATP6V1D, MEPCE, SMCO4, KLK7, KCNJ16, KRCC1, TFF3, ESD, DNASE1L3, RNF43, RAD23B, CDC42EP3, SPOCK1,
CBR3, SPINK5, COL4A3, AQP1, GATD3, CEP68, CDKN1B, PSAT1, DDR2, FGFR2, SPC25, KLK6, NUSAP1, NUP210, COL18A1, RRS1, CENPF, RUVBL1, TSPYL5, SLC27A2, MGLL, PRKACA, MYO1D, GTSE1, LSS,
SH3YL1, MTHFD1, MIPEP, WFDC1, TBC1D4, PCSK1N, SORL1, PCCA, ARG1, SCRIB, C7, PDGFRA, FGFR1, PAK1, DNAJA3, COL9A3, C8orf33, PLPBP, GNAI2, CLCA2, PTPRZ1, COLEC11, ALDOC, DUOX2, IFRD2,
RFC5, OLFM4, ANK2, ZBED1, PPARG, PAH, HMGCS2, BRCA1, MMRN1, RAPGEF5, GRAMD1C, HILPDA, GLB1, ICMT, DAG1, LMNB2, LY6D, KIF22, UNG, CRYBG1, MBOAT2, ATP1A1, EPHB2, LEPR, KIF4A,
KHK, SLC7A1, ARMCX2, PF4, HACL2, BASP1, ECHDC3, ALDH6A1, TECR, POMZP3, ADCY3, USP7, EMP2, POLE2, NFIB, FLOT2, TLE4, CLIC5, BMX, SPRR1A, NEIL3, PDZK1IP1, PCK1, CELSR1, RASA4

Decreased expression (249):
CP, RAMP1, CXCL8, CCL20, FN1, IFI6, IFI44L, KRT19, POSTN, SNAI2, AMIGO2, GADD45A, EMP1, ISG15, AKR1C2, VEGFA, C3, CXCL10, CPM, IFI27, RGS4, IFIT1, MAGEA3, ENC1, PRSS23,
KRT17, SERPINF1, SERPINA1, SLPI, IKBKE, HMOX1, CD14, GPRC5A, MIR22HG, DUSP5, TIMM22, MMP1, TGFBI, H2BC12, SCRG1, PTK2B, STK26, CFB, IFI44, SFRP4, LAMC2, MXRA5, LAMB3, S100A2, THBS1,
XAF1, MX1, UPK1B, CEL, SLC20A1, ITM2A, OAS1, CD163, TFPI2, PTN, WASL, NEAT1, EYA2, GBP2, PLCB1, FHL2, SPINK1, MMP7, MYC, DKK1, CNPY3, H2BC5, TNFRSF10B, FRS2, LAMB1,
CCNA1, MGP, UAP1, LIF, SERPINB2, GCNT3, BAG2, MICAL2, RSAD2, SERPINA5, CD3D, CX3CR1, PEG3, OAS2, IL1RN, PRKCB, PLAAT4, LPAR6, ORM1, FNDC3B, EGFL6, PLAUR, AKR1C1, MYRF, SMAD7,
YRDC, RTP4, TNFRSF12A, SSX1, AGAP1, ASS1, CXCL13, PARP12, TRIM22, TIPARP, PGGHG, SERPINH1, COL5A2, ABCG1, ATP2B1, TASP1, ARHGEF6, SIK1, MMP9, FTH1, CMAHP, TPM4, COL6A3, GATA6, GLRX,
EPS8, GZMA, HSPB8, TMEM41B, TGM2, NR0B1, RIN2, GALNT1, ZNF331, BCHE, GNLY, BTG2, GCLC, TPM1, ABCG2, C4BPA, NT5E, WDR7, SERPINA3, MAGEA12, DDX47, CNTN1, MUC5B, CDKN2A, FGG,
ABCC3, RBFOX2, TNFSF10, ANXA4, CD55, C3AR1, DUSP2, HBEGF, SCGB2A1, SLC30A1, RARRES1, IGFBP1, CEBPB, ALDH1A3, IL1RAP, C1S, PENK, SAMSN1, TGFB3, A2M, METRN, PHLDA2, PER2, PSME4, NUDT11,
DCTN6, THBS2, NAV3, COG7, MRPS30, DOCK4, HP, INHBA, MMP10, PDE4DIP, SLC2A3, SYNE3, INAVA, FBN2, KMO, EVI2A, COL5A1, PLK2, IFI16, GABRP, NPTN, BPGM, LY6E, NRCAM, NUPR1,
NPR2, PROM1, DUSP6, CCDC86, MMP13, UBR2, COL15A1, GSR, PRNP, WDR41, SLC35D1, CTSK, HSPA1A, DUSP4, ANXA10, HOMER2, BECN1, FOXD1, PMAIP1, OSR2, H2AC6, RNASET2, DNAJC2, IFIT3, ERBB3,
LDHA, HNMT, JAG1, APOL1, IFFO1, GSDMB, RGL1, RIOK3, SPON2, TRAPPC6A, CREM, CAPN2, TPBG, GCLM, SIGLEC1, MYOF, IGF2R, CSRP3, KDSR, IL6, PLS1, MINK1, ARL6IP5, RAB5C
